Organism: Homo sapiens
Source: Harmonizome dataset CMAP Signatures of Differentially Expressed Genes for Small Molecules
Set type: small molecule perturbation
Association: gene-small molecule associations by differential expression of gene following small molecule perturbation
Measurement: gene expression by microarray

Increased expression (99):
ADAM22, ZC3H7B, SSTR4, ETV6, FMOD, AP1S1, RIN3, FOXO4, GPR161, SUGP1, CLCA2, PIP5K1A, WSB1, PPP3R1, CORO2B, PARVA, ALDH1B1, ADORA3, GABRP, XRCC6, THRAP3, ATF6B, BTN3A1, TBXA2R, SCAND2P,
SOCS3, CCR5, PAQR5, LGALS8, GUK1, ZHX3, CAMSAP1, ACSM3, IL11, ELOVL5, STAB1, AURKA, CD28, ST3GAL4, CD79B, CHRNA9, TGFB1, DHRS7, SYT17, PVT1, CD8B, STX7, SPOCK2, HRH3, TRMO,
LHX1, EMSY, IGSF1, SIRT4, SH3TC1, POU6F2, KLRB1, CCR7, CHRNB3, CXCL5, PMS2P3, COBLL1, MST1, BCAS1, ADRA1B, NF1, TCF4, SH2D1A, KMO, KIF21B, KCND3, UBE3A, PLXNA2, HIRA, CDK6,
PRUNE2, ICOSLG, PRKCE, GNAQ, DOC2B, IFT70A, COL14A1, MUC5AC, HRG, PARP11, MFAP3L, ZZEF1, POM121L2, CLBA1, COQ7, A4GALT, SLC16A7, PDCD2, BICC1, RIMS1, OSGIN2, FOXN2, EYA4, TPM3

Decreased expression (99):
STK16, NT5M, HOXC4, HDAC11, PRICKLE3, SSBP3, H3C3, PLEKHG6, NPM3, TGFBRAP1, APOL6, USP5, LINS1, CHMP6, GRAMD4, CADPS2, KIAA1549L, MUC3B, METTL25B, ATP8B1, DCSTAMP, ZNF778, TUT1, JUNB, MPP3,
APOC4, IL15RA, SYNE3, CPZ, HOXC10, TUBA3C, CASP5, LY6D, GRAMD1C, H2BC15, PDK4, KLHL26, CIDEC, STEAP4, SLC3A1, SMR3A, PLEKHF1, WNT1, FRMD8, PDE8B, VWA1, PCDH12, PLXNA3, PARM1, GPC3,
SLC27A3, PLEKHB1, TBC1D22B, OR2F1, ZNF415, HDAC7, ZNF408, ASH1L, RPGRIP1L, VEGFB, H1-6, IL36RN, SULT1B1, TRPV6, GMPR, GRM4, LIME1, SCG2, DNM3, FRS3, LHPP, FSTL3, WDR4, PAQR6, XYLT2,
PKD2L2, HSPA1L, GREB1L, PRR7, RNPEPL1, CLDN15, MINDY3, ZNF84, IFI6, UGT8, CD3D, GALK1, CABYR, LINC00115, LIMS2, ARMC6, PID1, ITGB7, ZNF253, FLT4, PTPRS, SLC12A8, YY2, LRRK1

Gene list: pilocarpine-6741
